# hecogenin-7175

Organism: Homo sapiens
Source: Harmonizome dataset CMAP Signatures of Differentially Expressed Genes for Small Molecules
Set type: small molecule perturbation
Association: gene-small molecule associations by differential expression of gene following small molecule perturbation
Measurement: gene expression by microarray

Increased expression (95):
A4GALT ADAM17 AKR1C2 AKT3 ARHGDIA AVL9 AZGP1 CC2D1A CCNO CD302 CD4 CEACAM5 CLDN1 CLIP4 CTAG2 CYP1A2 DBT DCAF4 DIMT1 DMAC2L DPF1 DUSP10 EIF2S2 EMX1 ESR1
FBRS FCF1 FGD1 FGF6 FHL1 FZR1 GGA1 GLP1R GLS GMEB1 GOSR1 H1-4 H4C6 HDLBP HFE HSPA6 IFT38 INPP4A INSR KIAA0485 KIF13B LOC257152 MAOA MBD2 MIIP
MRTFA MVK MYO1B NDUFAF5 NTRK2 OGFOD2 OVOL2 PACS1 PAPPA2 PARD6B PGAP3 PKNOX1 PLA2G1B PLEKHA6 PODXL2 POLL PRB3 PRKD3 PRLR PXDC1 RARG RCAN1 RIGI RIN2 RNF39
RPL7 RPLP2 RPS4Y1 SAMD9 SETD1B SLC23A2 SNAPC2 SSX3 STAG3L1 STK4 TAF13 THOC5 THRA TSPYL2 UBA6 ZC3HAV1 ZER1 ZFHX2 ZFP36L2 ZNF710

Decreased expression (99):
- TUBA3C (tubulin alpha 3c)
- PELI1 (pellino E3 ubiquitin protein ligase 1)
- TMEM184C (transmembrane protein 184C)
- SCN1B (sodium voltage-gated channel beta subunit 1)
- ZC3H12A (zinc finger CCCH-type containing 12A)
- MATK (megakaryocyte-associated tyrosine kinase)
- C14orf132 (chromosome 14 open reading frame 132)
- SCAMP4 (secretory carrier membrane protein 4)
- TEDC2 (tubulin epsilon and delta complex 2)
- NKAIN1 (sodium/potassium transporting ATPase interacting 1)
- ATAD5 (ATPase family AAA domain containing 5)
- TGFBRAP1 (transforming growth factor beta receptor associated protein 1)
- ELMO3 (engulfment and cell motility 3)
- EAF2 (ELL associated factor 2)
- KRT86 (keratin 86)
- LYL1 (LYL1 basic helix-loop-helix family member)
- RBL1 (RB transcriptional corepressor like 1)
- AKR1C3 (aldo-keto reductase family 1 member C3)
- TBX19 (T-box transcription factor 19)
- PLD2 (phospholipase D2)
- KAT2A (lysine acetyltransferase 2A)
- SLC39A7 (solute carrier family 39 member 7)
- IFT70A (intraflagellar transport 70A)
- GDAP2 (ganglioside induced differentiation associated protein 2)
- HIRA (histone cell cycle regulator)
- KLHL36 (kelch like family member 36)
- VAV1 (vav guanine nucleotide exchange factor 1)
- ARHGEF3 (Rho guanine nucleotide exchange factor 3)
- COL4A5 (collagen type IV alpha 5 chain)
- GPRC5C (G protein-coupled receptor class C group 5 member C)
- ASAP1-IT1 (ASAP1 intronic transcript 1)
- TAF1A (TATA-box binding protein associated factor, RNA polymerase I subunit A)
- CRBN (cereblon)
- GPR87 (G protein-coupled receptor 87)
- COQ3 (coenzyme Q3, methyltransferase)
- SLC25A23 (solute carrier family 25 member 23)
- UBXN6 (UBX domain protein 6)
- MAST3 (microtubule associated serine/threonine kinase 3)
- SIRT2 (sirtuin 2)
- RNF121 (ring finger protein 121)
- LRRC8E (leucine rich repeat containing 8 VRAC subunit E)
- PNPLA6 (patatin like domain 6, lysophospholipase)
- TYK2 (tyrosine kinase 2)
- INF2 (inverted formin 2)
- NR1H3 (nuclear receptor subfamily 1 group H member 3)
- ANKFY1 (ankyrin repeat and FYVE domain containing 1)
- DNAJC3 (DnaJ heat shock protein family (Hsp40) member C3)
- IGFBP6 (insulin like growth factor binding protein 6)
- TMEM115 (transmembrane protein 115)
- QTRT1 (queuine tRNA-ribosyltransferase catalytic subunit 1)
- MAPKBP1 (mitogen-activated protein kinase binding protein 1)
- IRF2BP1 (interferon regulatory factor 2 binding protein 1)
- HLA-DRB1 (major histocompatibility complex, class II, DR beta 1)
- NCAPD3 (non-SMC condensin II complex subunit D3)
- SLC27A6 (solute carrier family 27 member 6)
- TRAIP (TRAF interacting protein)
- PPT2 (palmitoyl-protein thioesterase 2)
- WDR19 (WD repeat domain 19)
- DYNC2I1 (dynein 2 intermediate chain 1)
- RPS6KB2 (ribosomal protein S6 kinase B2)
- RHPN1-AS1 (RHPN1 antisense RNA 1)
- SLC12A8 (solute carrier family 12 member 8)
- POR (cytochrome p450 oxidoreductase)
- ZMAT5 (zinc finger matrin-type 5)
- ACOT8 (acyl-CoA thioesterase 8)
- MAPK12 (mitogen-activated protein kinase 12)
- TPST2 (tyrosylprotein sulfotransferase 2)
- WDR4 (WDR4 tRNA N7-guanosine methyltransferase non-catalytic subunit)
- TRAF5 (TNF receptor associated factor 5)
- SUN2 (Sad1 and UNC84 domain containing 2)
- URGCP (upregulator of cell proliferation)
- NDRG1 (N-myc downstream regulated 1)
- NUBP2 (NUBP iron-sulfur cluster assembly factor 2, cytosolic)
- NUP42 (nucleoporin 42)
- TAP1 (transporter 1, ATP binding cassette subfamily B member)
- CGREF1 (cell growth regulator with EF-hand domain 1)
- SETD6 (SET domain containing 6, protein lysine methyltransferase)
- PIGL (phosphatidylinositol glycan anchor biosynthesis class L)
- TVP23B (trans-golgi network vesicle protein 23 homolog B)
- ANKZF1 (ankyrin repeat and zinc finger peptidyl tRNA hydrolase 1)
- GUCY1B2 (guanylate cyclase 1 soluble subunit beta 2 (pseudogene))
- RAPGEFL1 (Rap guanine nucleotide exchange factor like 1)
- SH2D4A (SH2 domain containing 4A)
- SCAMP5 (secretory carrier membrane protein 5)
- TNRC6B (trinucleotide repeat containing adaptor 6B)
- GAN (gigaxonin)
- TMEM131L (transmembrane 131 like)
- FKBP10 (FKBP prolyl isomerase 10)
- ETAA1 (ETAA1 activator of ATR kinase)
- ASPHD1 (aspartate beta-hydroxylase domain containing 1)
- EIF4ENIF1 (eukaryotic translation initiation factor 4E nuclear import factor 1)
- NRBF2 (nuclear receptor binding factor 2)
- RAB27B (RAB27B, member RAS oncogene family)
- ZNF248 (zinc finger protein 248)
- CLASRP (CLK4 associating serine/arginine rich protein)
- SPATA2L (spermatogenesis associated 2 like)
- RPAP1 (RNA polymerase II associated protein 1)
- FANCC (FA complementation group C)
- MAN2B1 (mannosidase alpha class 2B member 1)
